Organism: Homo sapiens
Source: Enrichr library LINCS L1000 Chem Pert
Set type: genes differentially expressed after treatment with a drug or compound
Resource: https://clue.io/

Up-regulated or higher (31):
- ARID4B (AT-rich interaction domain 4B)
- BCR (BCR activator of RhoGEF and GTPase)
- CADM4 (cell adhesion molecule 4)
- CHODL (chondrolectin)
- DBH (dopamine beta-hydroxylase)
- EI24 (EI24 autophagy associated transmembrane protein)
- EIF3M (eukaryotic translation initiation factor 3 subunit M)
- GJB3 (gap junction protein beta 3)
- HNRNPA3 (heterogeneous nuclear ribonucleoprotein A3)
- HTR5A (5-hydroxytryptamine receptor 5A)
- IGF1R (insulin like growth factor 1 receptor)
- IGHM (immunoglobulin heavy constant mu)
- JUN (Jun proto-oncogene, AP-1 transcription factor subunit)
- KCNMA1 (potassium calcium-activated channel subfamily M alpha 1)
- KIF18B (kinesin family member 18B)
- LAMA1 (laminin subunit alpha 1)
- LIG3 (DNA ligase 3)
- LOX (lysyl oxidase)
- MFNG (MFNG O-fucosylpeptide 3-beta-N-acetylglucosaminyltransferase)
- NOS2 (nitric oxide synthase 2)
- NPR1 (natriuretic peptide receptor 1)
- NRP1 (neuropilin 1)
- P4HA2 (prolyl 4-hydroxylase subunit alpha 2)
- PDE4DIP (phosphodiesterase 4D interacting protein)
- PPFIBP2 (PPFIB scaffold protein 2)
- SLC39A8 (solute carrier family 39 member 8)
- TALDO1 (transaldolase 1)
- TANC2 (tetratricopeptide repeat, ankyrin repeat and coiled-coil containing 2)
- TMEM109 (transmembrane protein 109)
- TMT1A (thiol methyltransferase 1A)
- ZNF329 (zinc finger protein 329)

Down-regulated or lower (17):
- HTRA2 (HtrA serine peptidase 2)
- GNPDA1 (glucosamine-6-phosphate deaminase 1)
- ZNF862 (zinc finger protein 862)
- MELK (maternal embryonic leucine zipper kinase)
- GYPA (glycophorin A (MNS blood group))
- PUS7L (pseudouridine synthase 7 like)
- CCL7 (C-C motif chemokine ligand 7)
- ALPK3 (alpha kinase 3)
- BTBD7 (BTB domain containing 7)
- HSPH1 (heat shock protein family H (Hsp110) member 1)
- MTCL1 (microtubule crosslinking factor 1)
- ASAP3 (ArfGAP with SH3 domain, ankyrin repeat and PH domain 3)
- CDK19 (cyclin dependent kinase 19)
- IGHM (immunoglobulin heavy constant mu)
- DAG1 (dystroglycan 1)
- LRP10 (LDL receptor related protein 10)
- ITSN1 (intersectin 1)

Gene set: CPC019 HEPG2 6H-BRD-K22832646-10.0
